Organism: Homo sapiens
Source: Harmonizome dataset CMAP Signatures of Differentially Expressed Genes for Small Molecules
Set type: small molecule perturbation
Association: gene-small molecule associations by differential expression of gene following small molecule perturbation
Measurement: gene expression by microarray

Increased expression (98):
ARTN, CRISP1, FLRT2, SKAP1, TBCD, SLC24A1, TSC22D4, SPAG8, COL10A1, PMCHL1, CHML, GIT1, RGS12, FEZ2, COPZ2, GASK1B, PCNX1, SIRT5, APOE, KCNJ5, PATZ1, ARHGEF11, ABCB9, CRTC1, SMAD1,
ATF7, TBL1Y, SMAD3, TMPRSS4, CNNM2, CPA4, HHAT, FMO5, PGLYRP4, CYP2C9, PBX2, PLK4, LIG3, PI4K2A, SP1, PMFBP1, NPTX1, ALK, TRIM31, DTNB, GM2A, FAS, STK17A, PRB3, CFAP410,
GREB1, MR1, DOCK6, PLLP, BST2, TMT1A, ARHGAP22, PTGER1, NR2E3, PDE9A, A2M, KLK7, FGFR1, CBFA2T2, PDE3B, LMF2, GCKR, CDHR2, DENND5B, MTAP, HOXC4, NTRK2, SLCO3A1, CDK18, ERP44,
AFAP1, ZBTB44, MADCAM1, MEGF8, LINC03124, HIPK2, THBD, IRF2BP1, MMP25, NOD1, NR2F1, SPRR1A, ZNF280A, BAG4, COL9A3, CHGB, RUNX1T1, EDRF1, S100A9, SPTBN5, ATP1A3, KRTAP4-7, GIMAP6

Decreased expression (98):
- KREMEN2 (kringle containing transmembrane protein 2)
- LRIG1 (leucine rich repeats and immunoglobulin like domains 1)
- HYI (hydroxypyruvate isomerase (putative))
- NIPAL2 (NIPA like domain containing 2)
- NLGN1 (neuroligin 1)
- TUBA3C (tubulin alpha 3c)
- CDON (cell adhesion associated, oncogene regulated)
- H2BC11 (H2B clustered histone 11)
- CHKB (choline kinase beta)
- SLC67A1-AS (SLC67A1 antisense RNA)
- SAYSD1 (SAYSVFN motif domain containing 1)
- SECTM1 (secreted and transmembrane 1)
- ROM1 (retinal outer segment membrane protein 1)
- NXPH4 (neurexophilin 4)
- VGF (VGF nerve growth factor inducible)
- CLBA1 (clathrin binding box of aftiphilin containing 1)
- IFT140 (intraflagellar transport 140)
- COX6A2 (cytochrome c oxidase subunit 6A2)
- LRP3 (LDL receptor related protein 3)
- FMOD (fibromodulin)
- MYO1D (myosin ID)
- IL4R (interleukin 4 receptor)
- MMP15 (matrix metallopeptidase 15)
- LZTS3 (leucine zipper tumor suppressor family member 3)
- LRP2 (LDL receptor related protein 2)
- FLJ21369
- IFT70A (intraflagellar transport 70A)
- FPGS (folylpolyglutamate synthase)
- GABRA2 (gamma-aminobutyric acid type A receptor subunit alpha2)
- UNC119 (unc-119 lipid binding chaperone)
- PODNL1 (podocan like 1)
- PCDHA5 (protocadherin alpha 5)
- ZBTB22 (zinc finger and BTB domain containing 22)
- ZFHX3 (zinc finger homeobox 3)
- CLCN6 (Cl-/H+ antiporter 6)
- SMARCAL1 (SNF2 related chromatin remodeling annealing helicase 1)
- TH (tyrosine hydroxylase)
- TSPAN15 (tetraspanin 15)
- GATA4 (GATA binding protein 4)
- LYZ (lysozyme)
- PCDHB3 (protocadherin beta 3)
- PIM2 (Pim-2 proto-oncogene, serine/threonine kinase)
- MTSS2 (MTSS I-BAR domain containing 2)
- EDAR (ectodysplasin A receptor)
- MVD (mevalonate diphosphate decarboxylase)
- UPK2 (uroplakin 2)
- CCDC198 (coiled-coil domain containing 198)
- GPC3 (glypican 3)
- HOXC5 (homeobox C5)
- HNRNPA3P1 (heterogeneous nuclear ribonucleoprotein A3 pseudogene 1)
- GNG4 (G protein subunit gamma 4)
- PGR (progesterone receptor)
- CNGB3 (cyclic nucleotide gated channel subunit beta 3)
- GEMIN8 (gem nuclear organelle associated protein 8)
- VEGFB (vascular endothelial growth factor B)
- ALKBH1 (alkB homolog 1, histone H2A dioxygenase)
- OR7E156P (olfactory receptor family 7 subfamily E member 156 pseudogene)
- PAIP2B (poly(A) binding protein interacting protein 2B)
- MRPL52 (mitochondrial ribosomal protein L52)
- LARP6 (La ribonucleoprotein 6, translational regulator)
- C11orf16 (chromosome 11 open reading frame 16)
- GAN (gigaxonin)
- SYNC (syncoilin, intermediate filament protein)
- ZNF696 (zinc finger protein 696)
- IL17RA (interleukin 17 receptor A)
- PC (pyruvate carboxylase)
- MAFG (MAF bZIP transcription factor G)
- HSD17B14 (hydroxysteroid 17-beta dehydrogenase 14)
- EMID1 (EMI domain containing 1)
- ZNF767P (zinc finger family member 767, pseudogene)
- CES1 (carboxylesterase 1)
- POLL (DNA polymerase lambda)
- CALCOCO1 (calcium binding and coiled-coil domain 1)
- TNS2 (tensin 2)
- GNA14 (G protein subunit alpha 14)
- LRRC61 (leucine rich repeat containing 61)
- SKA1 (spindle and kinetochore associated complex subunit 1)
- MACF1 (microtubule actin crosslinking factor 1)
- KCNQ3 (potassium voltage-gated channel subfamily Q member 3)
- HOXD11 (homeobox D11)
- STAB2 (stabilin 2)
- SIGLEC15 (sialic acid binding Ig like lectin 15)
- CA5BP1 (carbonic anhydrase 5B pseudogene 1)
- ARID3B (AT-rich interaction domain 3B)
- OR2F1 (olfactory receptor family 2 subfamily F member 1)
- C1orf159 (chromosome 1 open reading frame 159)
- ALOX15 (arachidonate 15-lipoxygenase)
- C10orf95 (chromosome 10 open reading frame 95)
- ITGA3 (integrin subunit alpha 3)
- SMIM14 (small integral membrane protein 14)
- BTF3P11 (basic transcription factor 3 pseudogene 11)
- PDK1 (pyruvate dehydrogenase kinase 1)
- CBLIF (cobalamin binding intrinsic factor)
- BAHCC1 (BAH domain and coiled-coil containing 1)
- CD79B (CD79b molecule)
- KRT13 (keratin 13)
- LMO2 (LIM domain only 2)
- H2AC16 (H2A clustered histone 16)

Gene list: clenbuterol-3228
